Respectively sertoli nuclear granulosa potentially, PMC6402656 (Table2)
Homo sapiens, Enrichr library Table Mining of CRISPR Studies

Study: PMC6402656
Set type: hits from tables of published CRISPR screens

Genes (32):
- ZBTB7C (zinc finger and BTB domain containing 7C)
- ZNRF2 (zinc and ring finger 2)
- TUT4 (terminal uridylyl transferase 4)
- LHX9 (LIM homeobox 9)
- LHX2 (LIM homeobox 2)
- NR4A1 (nuclear receptor subfamily 4 group A member 1)
- ZNF148 (zinc finger protein 148)
- ZC3H12C (zinc finger CCCH-type containing 12C)
- PDLIM5 (PDZ and LIM domain 5)
- EGR2 (early growth response 2)
- ZBTB1 (zinc finger and BTB domain containing 1)
- PRRX2 (paired related homeobox 2)
- ZBTB20 (zinc finger and BTB domain containing 20)
- GLIS3 (GLIS family zinc finger 3)
- DTX4 (deltex E3 ubiquitin ligase 4)
- FEZ1 (fasciculation and elongation protein zeta 1)
- NR4A3 (nuclear receptor subfamily 4 group A member 3)
- MSX1 (msh homeobox 1)
- KLF6 (KLF transcription factor 6)
- EMX2OS (EMX2 opposite strand/antisense RNA)
- SOX8 (SRY-box transcription factor 8)
- IRX3 (iroquois homeobox 3)
- BHLHE40 (basic helix-loop-helix family member e40)
- MEF2C (myocyte enhancer factor 2C)
- NR0B1 (nuclear receptor subfamily 0 group B member 1)
- EGR1 (early growth response 1)
- RORA (RAR related orphan receptor A)
- DCAF12L1 (DDB1 and CUL4 associated factor 12 like 1)
- ZFYVE1 (zinc finger FYVE-type containing 1)
- BTBD3 (BTB domain containing 3)
- ZNF23 (zinc finger protein 23)
- NR4A2 (nuclear receptor subfamily 4 group A member 2)
